Set: ULK3 knockdown 96h A375
Species: Homo sapiens
Database: Enrichr library L1000 Kinase and GPCR Perturbations
Set type: genes differentially expressed after knockdown, knockout, mutation or overexpression of the named gene
Resource: https://clue.io/

Up-regulated or higher (300):
A4GNT, ABO, ACOT8, ACOX1, ACTL7B, ADAMTS13, ADAMTS8, ADCYAP1R1, ADH6, AGAP2, AGFG2, ALX3, APOBR, APOL5, ARID3A, ASCL3, ASMTL-AS1, ATF5, ATF6, ATP6V1C1, ATXN8OS, AZGP1P1, BCAP29, BCL2L10, BIRC7,
BMX, BTG2, C10orf88, C22orf31, C22orf46P, C5, CACFD1, CAPN9, CCIN, CCKBR, CCT8L2, CDC42BPA, CDK5R1, CEACAM8, CEBPE, CEP164, CFAP298, CFAP74, CGA, CHD1L, CHRM4, CIRSR, CLCN1, CLUHP3, COLQ,
COQ8A, CROCCP3, CSNK1G1, CYP27A1, CYRIB, DAB1, DCAF4, DCAKD, DEDD, DHRS7B, DLGAP4, DNAAF1, DNAAF11, DNAH17, DNAJA4, DNAJC4, DOCK3, DOCK6, DSCC1, DST, DUSP22, DUSP9, ECSIT, EFCAB6, EFNB1,
EIF3E, ELAC1, ENTPD5, EPCIP, EPN2, EXOSC4, EXTL3, F11, FAS, FBL, FBXL18, FBXW10B, FEM1B, FGF7, FGFR2, FGFR3, FHIP2B, FLII, FRMD1, FSCN1, GABRB1, GAS8-AS1, GBE1, GDF3, GJA3,
GPC1, GPR137, GPRC5D, GTF3C2, H2AC4, H3-4, HAP1, HCG4B, HCN2, HERC1, HEXA, HINFP, HLX, HOXA3, HOXA5, HOXD1, HS6ST1, HTR1A, IFNA10, IFT38, IGKV1-5, IKZF1, IL1B, IL9R, INTS1,
ITFG2, ITIH1, KATNBL1, KCNA10, KCNA4, KHDRBS2, KIAA0509, KIAA0930, KIR2DL4, KLHL1, KLHL22, KLHL28, KMT2D, LAMC2, LIMK1, LMOD1, LOC100131510, LOC100287590, LRRC14, LRRC15, LRRN2, MAG, MAN1B1, MAP2K7, MAP3K13,
MAP7D1, MAPK4, MAPK7, MASP1, MCM3AP, MKRN7P, MMP14, MNAT1, MR1, MRPL57, MSANTD2, MTERF3, MTF1, MUM1, MYO9A, NACAD, NDST3, NDUFS6, NECAP2, NEMP1, NEUROG3, NFE2L2, NKX2-1, NME5, NMRK1,
NMUR1, NR0B2, NRSN2, NYX, OCLM, OR2C1, OSBPL7, OSTM1, OTOF, OTUB1, P4HTM, PAFAH2, PAX1, PCDH12, PCDHGA11, PDCD2, PDCD6, PDGFB, PDPR, PFDN6, PHAF1, PIGL, PIK3IP1, PIPOX, PKD1,
PLCB3, PLXNA2, POGLUT1, PPBPP2, PPP2R2B, PRKCQ, PRM1, PRR5, PSG11, PTCD1, PTPRU, RAB15, RAB4B, RAI14, RAPGEF1, RAPGEF3, RBM5, RDH8, RGN, RGS11, RGS12, RGSL1, RHBDF2, RHPN1-AS1, RIC3,
RNF17, RPA4, RPL13, RPL23AP53, RPL37, RPS15, RPS28, RSPH6A, RXRB, SDC2, SEC14L1, SETD3, SFRP1, SIGLEC7, SIK2, SIPA1L3, SIRPA, SIX5, SLC1A6, SLC4A5, SLC5A7, SLC8A1, SNX13, SOAT2, SOX9,
SPATA7, SPIN1, SPINK4, SSBP1, TACR3, TAS2R16, TBX2, TCEA2, TCTN3, TDRD12, TELO2, TERT, TEX2, TF, TGIF2, THRA, TMEM143, TMEM212, TMEM74B, TNFRSF10D, TNK2, TONSL, TRAPPC13, TRAPPC9, TREM2,
TRIM23, TRIM45, TRMT1, TRPC2, TRPV4, TSKS, TSSK2, TTLL5, TUSC2, TUT1, UGGT2, VASP, VN1R1, VPS11, WDR45, ZBTB17, ZFTRAF1, ZNF224, ZNF268, ZNF324B, ZNF35, ZNF440, ZNF74, ZNF79, ZNF814

Down-regulated or lower (300):
PRDM5, SEPTIN9, CLSPN, IBA57, KLRK1, COTL1, ZNF142, LAD1, IKZF4, AP1S2, RPL13P5, AASS, TOP3A, SEMA7A, C11orf58, DOCK2, ARFGAP2, ANP32CP, CKAP2, PLAA, BECN1, AP1G1, TMEM109, CENPM, UBA5,
ABI2, TIMM9, SKA1, RPS17, HTR5A, POLA2, MED17, SP140L, CDC20, NENF, CAMK2G, TES, MORC3, ARMC7, SLC35B1, PARN, LEF1, DHX15, ZNF767P, CLEC1B, CRBN, N4BP2L2-IT2, WASHC3, PIGK, MELTF,
TRIM9, TMX4, KDELR2, EIF3M, IRAK1, INSL4, STK32B, NAA16, ESPL1, RNFT1, NCOR1, UBA2, TRAPPC14, S100A6, TTF1, NOL8, CT62, DLEU1, ACP1, TMEM41B, SPX, PLA2G2D, PAX2, DDX3X, PSMC3IP,
HMGN5, STAU2, SETD4, DIRAS3, DCLRE1B, SECTM1, PARP2, SNX17, AUNIP, PARP4, CREBL2, NOL12, ALOX15, KRR1, SLC17A1, RBBP4, TGFBI, TMPRSS11E, POLR2D, RAMP3, HGC6.3, PIERCE1, ME1, IGH, GNB1,
FRMD4B, ARFRP1, DDX10, DCAF15, OR10H2, OR10C1, GABRB2, CBX2, CTNNA2, ADGRA2, USP18, DNM2, COMMD4, MED14, GPBP1L1, CENPN, CD28, TEX28, ATXN7L1, TIMELESS, ENOX2, MCM3, RMND5B, NRF1, PTPN12,
ANXA13, OR11A1, CBX5, CEP97, WIPF1, MAN1A2, CASP8, TSPAN32, KRT37, TKT, PSMB8, HSD17B11, IL1RAPL1, LY6D, RRP8, ADAMTS12, AARS1, FMNL1, BRD7, FEN1, INPP5J, BUB1, WDR44, GGA2, CTNNA3,
ITPR2, KLHL4, RPL27, MED31, KCNC2, SCEL, NSL1, SPTLC1, DISC1, NUDT7, XBP1, KCND3, LDHB, GABRR2, ABHD17B, XPA, CDCA4, HCRT, KLHL7, PNPO, ADAM7, GLMN, METTL16, CCDC134, CLEC16A,
MNMIP1, SOSTDC1, ASMT, TBXT, STEEP1, TNK1, BCOR, LINC03124, TBC1D16, HOXC5, ADAM20, SLC19A3, GLE1, GLG1, MTCH2, SIKE1, ZNF639, RPAIN, SLC35F2, ATP8B3, KRT35, TRD, TRAT1, KAT7, RFC2,
MIS12, SCP2, ADAM2, NELL1, YTHDC1, CRTAM, RERE, ZIC4, ARIH2, PGRMC1, BLVRB, HOXA1, GRM8, COL14A1, EVPL, RNPEPL1, RAB30, TSPAN4, MCM6, CNGB3, BACE1, AR, TYMS, UCN, HS3ST1,
GPR52, BDKRB2, IFT25, CAT, ZFPL1, PECR, PEX3, COA3, CAPRIN1, HROB, REST, KIF24, APPBP2, PRKCA, FBXO5, ACADVL, PARD6B, RPA2, DMTF1, XPO1, POLR3F, SOCS3, UBAP1, PLD1, CHD9,
ALDOAP2, HIPK3, KDM3B, SPCS3, TYK2, RNF121, UBL4A, AKAP8, NHLH2, GK, EPOR, NCAPG, CUL2, SEC24D, ZSCAN12, LILRA5, SLC22A2, MOCOS, ATG3, NIPSNAP1, TMX1, TAPT1, VDR, SIGLEC8, ATP5PD,
AZI2, SARS2, FOXN1, TMEM254, BIRC5, SPR, GAL, SEC22A, G6PC1, EXO1, CDC23, NAB1, SFMBT1, KIR3DX1, DOLK, DNAJB2, RCC1L, MTNAP1, CHMP4A, SCLY, BTN1A1, NAA60, FSTL4, PDIA3, ZNF410
